Thonzonium
Homo sapiens, Enrichr library LINCS L1000 Chem Pert Consensus Sigs

Set type: genes differentially expressed after treatment with a drug or compound
Resource: https://maayanlab.cloud/sigcom-lincs/#/Download

Up-regulated or higher (245):
PTN EIF3H SNAI2 SEMA6A R3HDM4 DNALI1 IER3 ENPP1 VEGFA NBPF10 PLIN2 TRAPPC6A ST3GAL5 DHRS2 ERP29 CXCL14 AMIGO2 WSB1 PERP COL10A1 TIMM9 EIF4B ITGB4 ADIRF CTSK
UFM1 MARCKSL1 IFI27 HAUS2 IFI6 KLF5 MKNK2 RYBP SLC1A1 BMP2 HSPA2 MAP1LC3B SFN TMEM45A GPATCH8 SAT1 KRT17 CRISPLD2 NFASC KDM6B BHLHE41 FTH1 CTNNB1 HMGA1 NFKBIA
KIT ARPP19 HMG20B S100A2 VGLL4 IRF7 TKT ABAT SWAP70 KRT7 CCNB1 LIPG SIGIRR TNIP1 HEY1 DNAJA3 SLC2A1 RRAGC BSG SCG5 HSD17B2 TNFAIP6 DUSP6 SPAG16 EZR
CHN2 GREM1 RHOC WASHC5 RIPK2 LAMP5 CGA FSCN1 DDIT4 TAGLN2 KRT5 TOB1 HMOX1 COL11A1 PMP22 FST MCL1 FN1 TRIT1 CCNB1IP1 COL16A1 LXN DSP DDIT3 TP63
RGS16 ISG20 HMGCS1 SFRP4 GPR37 IL6 TSC22D3 CD40 PQBP1 NDRG1 TES CD99 BRD4 TIPARP ADM CXADR RAP1GAP HES1 SPINT1 PKIA NDE1 HPGD NEBL YIPF3 GLUL
DCN GULP1 HILPDA VAT1 SOX9 CDH1 PTPRD TIMM17B GCH1 PPA1 EEF2 PDPN NRCAM TCF7 ST6GALNAC2 KRT14 GADD45A GPX4 CRABP1 DNAJC1 TUBB2B PLP1 SCRG1 FAM162A AEBP1
THY1 ACAN BCL2A1 CAP1 RAB25 LAMC2 INHBA CRBN GATA3 TXNIP S100P FBN2 MFAP2 ST18 CDK6 AKR7A2 CA2 BBX LRRC15 SDC4 MT1M GADD45B NPIPB3 COMP SERINC5
PRKCSH ISG15 ID1 MMP19 METRN KCNK1 JUNB TBX3 GJA1 SGCE SPINT2 ACLY CADM1 ISLR GPM6B AKR7A3 CDC42 DNAJC7 FGFR1 MAP7 TMEM204 ERGIC3 CD55 MMP11 ALCAM
ANXA6 KLF10 EPCAM PIK3IP1 DLX5 KRT19 RNASE1 TWIST1 PEG3 EDNRA NTRK2 PPP1R15A INPP4B CDKN1A CRIP2 DUSP5 INSM1 BTG1 DLK1 FGF1 NID2 MAFF PDIA3 JUP BRD2
RPL36 CORO1A SQSTM1 ZNF721 UBE2E1 DYNC1I1 ENO2 IFITM1 KLF6 MYO1D RLF PLEKHF2 MYLIP LOXL2 PLXNC1 HERPUD1 THBS2 SLC38A2 SERPINB5 ATF3

Down-regulated or lower (248):
ABCA1, ACTG2, ADA, ADCY1, ADCY7, ADGRA3, ADGRE1, ADGRL2, ADH1B, ADIPOQ, ADORA2B, AKAP7, AKT1, ALDH1A1, ALDH1A3, ALDH2, ALDH3A1, AOC3, APMAP, ARL5A, ASF1B, ASPM, ATP10D, B3GNT2, BLM,
BLNK, BPIFA1, CA12, CADPS2, CALML4, CARD10, CAV1, CAV2, CCNA2, CCR2, CD8A, CDC25A, CDCA3, CDH6, CDK2AP1, CEACAM6, CEBPA, CENPU, CERK, CES1, CFTR, CHD9, CHRDL1, CIAO2B, CITED2,
CNN1, CNOT4, COQ2, CP, CRYAB, CRYBG1, CRYM, CSK, CST7, CWH43, CXCL1, DEFB1, DES, DHRS9, DKC1, DMD, DNAJC9, DOLK, E2F8, EDEM3, EFEMP1, EHBP1, EIF1AY, ELK3, ENOPH1,
EPHB2, EXO1, FAM171A1, FAM3C, FASTKD1, FBXL5, FEN1, FGG, FMO2, FOLR1, FPGS, FTO, FXYD2, FZD2, GALNT11, GALNT12, GALNT14, GIMAP4, GINS1, GINS2, GINS3, GLCE, GPX3, GSTA1, GTSE1,
HIP1, HJURP, HOXC10, HP, HPSE, HSPB8, HSPD1, IDH2, IFI16, ITGA4, KANK1, KANK2, KCNMB1, KCTD12, KDELR3, KDM5D, KIF15, KIF20A, KIF23, KLHDC10, KLHDC2, KLK10, KLK11, KLK7, LAMP3,
LCN2, LMAN1, LRIG1, MAD2L1, MCM10, MCM6, ME2, MEIS1, MELK, MGAT2, MICALL1, MKI67, MPP1, MRPS16, NACC2, NAGA, NBEA, NCAPD3, NCAPH, NCK1, NEIL3, NETO2, NIP7, NISCH, NKG7,
NNT, NOD2, NOTCH2, NPTXR, NR3C1, NSDHL, NSMAF, NUP93, OSMR, PAK2, PALMD, PAXIP1, PCNA, PDGFC, PDSS1, PDZK1, PDZK1IP1, PKD2, PLAGL2, PLIN1, PLK1, POLA2, POLE2, POP4, POP5,
POSTN, PPP1R1A, PPP2R5A, PRKCB, PROS1, PRPF4, PSMD5, PTGER3, PTGES, PTGS1, RARRES1, RARRES2, RBKS, RBPMS, REEP1, REG1A, RHCG, RNF167, RPS4Y1, RRM2, RSU1, SAA4, SACS, SCARA3, SEL1L3,
SERPINB3, SF3B3, SHCBP1, SIRPA, SLC24A3, SLC31A1, SLC34A2, SLC3A1, SLC6A14, SLPI, SMC2, SMCO4, SORBS1, SP3, SPAG5, SPC25, SPDL1, ST6GAL1, STEAP1, STEAP3, SVIL, SYNM, TACC3, TBC1D16, TCN1,
TDP1, TGM1, TGM2, THAP11, TK1, TNFSF10, TNS1, TOPBP1, TOR1AIP1, TPST2, TPX2, TRIB2, TRIP13, TRIP6, TSEN2, TSPAN12, TUBGCP3, TYMS, UBE2C, VRK1, VWF, WFDC2, WWTR1
